# MCF7 PD173074 100NM 24H

Organism: Homo sapiens
Source: Enrichr library Sciplex Drug Perturbation Signatures 2025
Set type: genes differentially expressed after treatment with a drug or compound
Resource: https://jaspar.elixir.no/

Up-regulated or higher (500):
IFI27 DARS1 CBX5 NRF1 RBM10 SH3BP5 KMT2A KMT2E FBXL18 SYNJ2 SLC3A2 PTPRF CACNG4 RPLP2 LLGL2 RALGAPA2 TLK1 ISG15 GNPDA1 EAPP NCAPG2 FAU YTHDF1 MDM4 HADHA
ZRANB3 UBE2H RPL3 TOM1L1 RPL11 ADIPOR2 ZNF791 PPP3CA NFAT5 PHAX RPS6KA5 EGR1 TTC17 HSP90AB1 ERG28 TRIM56 UBL4A JUP NHERF1 LYRM4 RPL38 HDGF PIK3R1 EIF4G1 TMEM150C
RBM47 YY1 APLP2 RSL24D1 DSTN RPL12 DLC1 BTBD7 ADAR ELP4 RPS9 ZNF839 TOB1 STRBP NBEA MED13 NQO1 ESR1 FKBP4 EXOC4 AOPEP RPL23 NCAM2 CLDN3 RPLP1
KANSL1 OGDH GNB2 COX8A FBXO21 SMAD3 TMSB10 RPL21 NT5C2 BRAF GLB1 CAMK2D SH3RF1 RPS6 UBE2R2 SNX27 CYTH2 CPEB3 NR2C2 SNX29 ZNF260 COX6C YIPF4 LRRC58 DCAF7
HP1BP3 PEBP1 MEIS1 NCOR1 SULF2 UBE2D2 RNF103-CHMP3 WSB1 ATXN1 PTMS ADNP ANKIB1 DCAF10 HACD3 ARID2 EDF1 ACIN1 ACTG1 H3-3B GAPDH USP36 PGR LAMA5 YBX1 RPS12
SENP5 GPC4 SEC63 GPS2 NPNT LAMTOR4 COX19 CXXC5 SERBP1 YLPM1 SUMO2 RPL19 WAC RPUSD1 PPM1G MINDY2 UBB SMARCA4 ARB2A KIF1B EIF4G3 PFKP ZNF644 HMGN1 NUP210
VPS13B ROCK2 TRAM2 CUTA CDC5L PDXK SET RAB10 HSPB1 MORF4L2 PRKCA PLK2 LMNA YWHAB NR1D2 MYL12B GLRA3 KTN1 SUGP2 KIF13B CTNND2 PKD1 RPS4X RPL14 SLC12A2
TAF7 ARFGEF2 TRAF3 BRWD1 SFPQ RNF213 OSBPL9 PCYT1A MYO9A RALA TMEM131 UBN1 TRAP1 TLK2 THOC7 HINT1 BICD1 TLN1 MRPL13 HNRNPC ITGA2 CYB561 RABGAP1L HLA-E SKA2
CUEDC1 CLSTN1 PIGG NDUFB7 AATF GOLGB1 TAOK1 RERE LMBR1 FMN1 PTPN14 CNKSR3 BCL2 UBE4A MALRD1 AMIGO2 KIF13A KMT2C IGSF1 GPATCH2 RPS8 ATP9A SDC4 SSH1 BST2
KRT19 ARFGEF1 ERBB4 SP100 RPS14 GAPVD1 TAPBP TPD52 WDR47 N4BP2L2 ECE1 PTPRG LAMC1 RPS29 KIF21A MAML3 DLGAP3 CLEC16A HSPD1 MBTPS1 TBC1D9 TBC1D1 SPIRE1 INF2 AP3S1
WWOX DGKH YME1L1 PIGU RHOBTB3 LRPPRC PREX1 TRPM7 SEC23IP ATOSA TPT1 TNRC6C RPL5 FLNB COA1 HNRNPL INPP4B CCDC125 CYRIB DAND5 ST14 RPL37 CEP192 TTL RAD23B
ENO1 STIL SMYD3 UBR5 SNRPC TUT7 RPS6KA3 HSDL2 TRPS1 RCC2 SOX4 MAPK9 GRAMD2B PSMB4 CPNE3 SACK1B SSBP3 PTTG1IP COL4A5 KRT8 SRRM2 AP1B1 WDR20 PTMA HELZ
SHTN1 RAD21 SLC38A1 MDM2 RPSA FAF2 CRIM1 RPS25 EPHA4 DPYD URI1 DCDC2 SVIL TOP6BL TRIM37 TRIQK FAM174B DOCK6 MXI1 TDRD3 OSBPL8 WDR45B NPAS3 REST RPL35A
EIF2AK1 INO80 SNRPA1 CHCHD3 GNAS STAT1 PLEC ZMYND8 SEC24B RAB3IP CCSER1 ATG7 GTF2H1 CENPF SNRPE ATP5MC2 DDX56 DICER1 RACK1 CDV3 MAN2A1 BABAM2 SEPTIN11 KAT6B MYO5C
CLPTM1 MAP4 KPNA2 CEP15 ZNF148 MRNIP QRSL1 FOXN3 SUPT20H MARK2 RBM3 PLXND1 RPL7 TPD52L1 RCOR1 MRPS23 LAPTM4B KLHL13 RPS17 ARL3 PPP3CB PSME4 HNRNPUL1 CHURC1 RABEP1
PSMD14 JADE3 CLDN4 DNAJC5 SSBP2 DYNC2I2 AKR1B10 GDNF UBAP2L KALRN NELFCD BFAR EDEM3 PRSS8 POU2F1 MMP16 MKLN1 MTOR CERS6 LYPD6 KDM4B RPS18 STAT3 RPL7A UBQLN1
HRNR RPL36A STK38 MB21D2 POTEF APPBP2 ARF3 IRF2BPL ATXN7 BAZ1B NFE2L1 RPS7 ATP6V1G1 SH3BGRL MRPS21 IFI6 GOLPH3 KRCC1 IRS1 CCND3 RICTOR PDCD7 BAG3 PLEKHA6 PSMD6
RPS27 PHACTR2 CDK13 RPL31 XBP1 RPL32 PRPF40A USP8 RPS5 ERBB3 DNAJC2 FIGN PATJ COG7 MAP2K1 S100A11 RPL37A PPDPF RPS2 ASAP2 KLHDC10 RBM12B FGD4 PRPF8 KPNA6
KMT5B INTS6 UTRN CD164 LONP2 DENND1A TRIM4 COBLL1 ARTN DEK DOCK1 RBBP4 XIAP ADCY1 TEX14 EYA3 TFF3 CDK12 PROC ZNF280D ARFGEF3 EIF2AK2 NLN G3BP1 OCIAD1
DPM2 PDS5A BZW2 CLASP2 CSNK1G3 SNX6 IGFBP5 AGR2 RPS3 SORT1 NAA25 IQCE SIKE1 WIPF1 CUX1 S100A13 NXN MAP2K2 ZNF217 CDYL CCNI TMEM64 MARCHF7 SCAP PSMB1

Down-regulated or lower (497):
AARS1, ABAT, ABCC1, ABI2, ABL2, ACAP2, ACBD6, ACLY, ACSL3, ACTL6A, ACTN1, ACTR3, ACVR1, ADAMTS19, ADIPOR1, AHCTF1, AK1, AKAP1, AKAP13, AKAP8L, ALAD, ALG8, AMZ1, ANKRD17, ANKS1B,
AP2M1, APBB2, APOD, AREG, ARHGAP11B, ARHGAP35, ARHGEF28, ARID1B, ARID4A, ARL15, ARL6IP6, ARMH3, ASH1L, ASPM, ATL2, ATP1B3, ATP6AP1, ATP8A2, ATXN2, ATXN7L1, B4GALT1, BBS9, BCAS3, BCAS4, BCL7C,
BDP1, BMPR2, BPTF, BRIP1, BTF3L4, BUB1B, C1QTNF6, CA12, CA4, CACUL1, CALR, CALU, CAMK2G, CAMKMT, CBFA2T2, CCDC47, CCDC57, CCDC6, CD24, CD63, CDC27, CDC42BPB, CDH15, CDK17, CELSR2,
CENPP, CEP83, CFAP44, CHD8, CHLSN, CHSY1, CISD1, CLASP1, CLDN7, CLIC4, CLTC, CMTM6, CMTM8, CNOT4, CNOT6L, COG5, CORO1B, CPA6, CPSF1, CREM, CRK, CSE1L, CTNNA3, CUL5, DAGLB,
DDHD1, DDOST, DDX5, DHX40, DIAPH2, DIP2C, DLG5, DNAJB6, DNAJC11, DNMBP, DNMT1, DPY19L4, E2F6, EIF2B3, EIF3A, EIF3E, ELAPOR1, ELF3, ELOF1, ELP2, EMP2, EPS15, EPS15L1, ERBIN, ERH,
ERRFI1, ESRP1, ESYT1, EVL, FAF1, FANCA, FANCI, FASTKD4, FBXO31, FBXO34, FBXW7, FITM2, FLNA, FNBP1, FOXP1, FUS, FUT8, FXR1, FZR1, GABPB2, GAK, GALNT11, GATA3, GCN1, GEN1,
GFRA1, GGA2, GIT2, GLG1, GMDS, GNA12, GNA14, GNAQ, GNB1, GNGT1, GPAA1, GPATCH8, GPBP1L1, GPC6, GPR137, GPRC5A, GRB2, GREB1, GRHL2, GRN, GSE1, GSK3B, GTF3C1, HCFC1, HELZ2,
HIBCH, HIF1A, HIVEP1, HIVEP3, HLCS, HMCN1, HNRNPA3, HS3ST3A1, HSP90B1, HSPA9, IFITM3, IGF1R, IMMP2L, INSIG1, INSR, IPO5, IQANK1, ITFG1, ITGAV, ITGB1, ITGB4, ITGB5, ITGB6, ITM2B, ITPKC,
JARID2, KANTR, KCNK5, KDELR2, KDM2A, KDM2B, KDM5A, KDM5B, KIAA0319L, KIAA1549, KIAA1671, KIF16B, KRT80, KYNU, LAMP2, LARGE1, LDLRAD4, LETMD1, LGALS12, LMAN2, LMTK3, LRCH3, LRRC41, LSR, LTBP1,
MACC1, MACROD1, MACROD2, MACROH2A1, MAD1L1, MAGI3, MAN1A2, MAP2K7, MAP3K1, MAP3K20, MAPK1IP1L, MAPK8, MARCHF6, MAST4, MAU2, MBD5, MED12L, METTL15, METTL16, MGRN1, MIA3, MIB1, MICAL3, MIDEAS, MORF4L1,
MPP2, MPP7, MREG, MRTFA, MRTFB, MYH9, MYO1D, MYO6, MZT2A, NAA50, NACC2, NAP1L1, NARS2, NCEH1, NCKAP5, NCOA3, NDUFA13, NECAB1, NEK7, NEMF, NFATC2, NOL9, NOP58, NOS1AP, NPTN,
NR6A1, NRIP1, NSD1, NSMCE2, NT5C3A, NUBP2, NUCKS1, NUMB, NUP107, OLA1, ORC5, OSGIN2, OST4, OXR1, P4HA1, P4HB, PACS1, PACS2, PARD3, PARD6B, PBX1, PBX3, PCDH7, PCED1B, PDIA6,
PDLIM5, PDS5B, PER2, PERP, PFDN4, PHB1, PHC3, PHF14, PI4KA, PIEZO1, PIGM, PITPNC1, PLEKHA7, PLEKHF2, PLOD3, PLXNA4, PMEPA1, POFUT4, POLR2A, PPFIBP1, PPIB, PPM1E, PPP1CA, PPP4R1, PPP4R2,
PRKAG1, PRKAG2, PRKCE, PRKD2, PRKRIP1, PRR11, PTBP2, PTK2, PTPRA, QPCTL, RAB28, RAD18, RAD51B, RAD51C, RALGPS2, RANBP9, RAP1A, RARG, RASAL2, RBL1, RBPMS, RERG, RGS3, RGS6, RHEB,
RMND1, RMND5B, RMP64, RNASE12, RNF216, RPN2, RPRD2, RPTOR, RRP12, RSBN1, RTN3, RUFY1, RUNX1, S100A10, SAMD1, SCD, SCFD2, SCMH1, SDC1, SEC61A1, SEL1L, SEMA3C, SEPTIN9, SERPINA3, SETX,
SF3B3, SFMBT2, SGCG, SHISA5, SIDT1, SKAP2, SLC24A3, SLC25A2, SLC25A25, SLC25A32, SLC35B1, SLC35E1, SLC6A4, SLC7A1, SLC7A2, SLC8B1, SMAP1, SMURF2, SNX5, SNX8, SON, SPATS2L, SPINT2, SPNS1, SPPL3,
SRBD1, SRP54, SRPK1, SRSF4, ST6GALNAC2, STARD10, STK10, STK24, SUCLG2, SYAP1, SYNE2, SYTL2, SYTL4, TAC4, TANK, TASOR, TAX1BP1, TBC1D12, TBC1D22A, TBC1D5, TBCE, TBL1X, TBL1XR1, TCF25, TCP1,
TECPR2, TET2, TFF1, TFRC, THBS1, THSD4, TIAL1, TIMELESS, TLE1, TM7SF3, TMBIM6, TMCC1, TMED10, TMTC2, TNRC18, TOM1L2, TOP1, TOP3A, TOPBP1, TP53I11, TPM3, TPM4, TPR, TRAFD1, TRAM1,
TRIM25, TRIP12, TROAP, TRRAP, TSPAN15, TUBD1, TUFT1, UBA6, UBAP2, UBE2D3, UBE2G1, UBE2K, UBE2M, UBR4, UBXN7, UIMC1, UNK, USP34, VASP, VAV3, VGLL4, VKORC1L1, VMP1, VPS72, VTI1A,
WDPCP, WDR82, WEE1, WWTR1, XPO5, XRCC6, YAP1, YES1, ZBTB38, ZBTB4, ZC3HAV1, ZDHHC20, ZFAND6, ZFC3H1, ZMYM2, ZMYM4, ZNF143, ZNF207, ZNF367, ZNF431, ZNF609, ZNRF3
